OVE-208
Homo sapiens, Enrichr library LINCS L1000 Chem Pert Consensus Sigs

Set type: genes differentially expressed after treatment with a drug or compound
Resource: https://maayanlab.cloud/sigcom-lincs/#/Download

Up-regulated or higher (242):
ALDH2, FOXM1, C1QA, LGALS4, CACNA2D2, MCM5, RNASE1, PSRC1, GSTA1, CALML5, CDK1, STAP1, PMM2, PEG10, ALOX5, TOP2A, SLC12A7, EXT1, TENT4A, JCHAIN, IMPA2, DENND1B, BUB1B, LPCAT1, CKB,
ZNF217, DGCR2, AOPEP, IPO9, CREB1, PSMB5, ST6GALNAC5, GPNMB, PKP1, FBLN2, ZNF117, CSF2RB, FGG, SMCHD1, HPGD, TACC2, RXRA, GJA1, TAF9B, CDC25B, TUBA4A, PLEKHM1, AKR1C1, SPINK5, MTUS1,
CALML3, ID1, KIF11, LTB, RBX1, CD19, BGN, NIPBL, GNE, HLA-DQB2, SRP9, PON3, DPYSL3, MMP2, ABCC3, NEDD9, FMOD, DCHS1, TGFB1, CIT, RIN2, ESPL1, PPP1R3C, IDH3A, PGD,
SLIT2, HLA-DPA1, SELENBP1, SNX7, ZDHHC11, TFAP2A, DNAJC12, IFI44L, SRD5A1, ORC1, DCAF10, PYCARD, MAPK1, IFI35, SFTPC, DFFA, FLG, KRT1, NDNF, LAMP3, INTS3, NCOA2, PAFAH1B1, RARRES2, LRRC15,
CPE, POU2AF1, NARF, GSE1, UNC13B, DAPK1, PLXNB2, NQO2, AQP3, FANCG, SDC1, NBEA, IL11RA, MALL, CXCL9, TMEM106C, CRABP2, SMCO4, LMO3, KRT16, RANBP1, BCAM, LPAR6, USP18, AUTS2,
NDC80, TIMM17B, CCNA2, MAGED1, APEX1, CXCL10, CEACAM6, COL5A1, CRCT1, AKR1C2, CTNND1, AURKB, EGLN3, SNX13, XPO7, MZB1, FZD5, ID3, GSTA4, TRIB3, NSMCE4A, PLA2G4A, TLK2, LMAN1, ENPP2,
FGFR2, SH3BGRL, PACSIN2, SST, OIP5, CASD1, DNAJA3, RRM2, SLC27A3, LUM, SFTPD, AKR1B10, LYPD1, COMP, SMAD1, POLE2, JUP, EIF2AK1, CLTA, ELOVL4, ASNS, CCL17, MCM2, FBLN1, ZNF512B,
CD40, MEST, CCNB2, TMEM45A, OAS1, DAP, NUSAP1, MYO1D, PPFIBP2, SDHA, ASPM, TMSB15A, TESK1, PTPN13, MFAP4, SOCS1, IFI44, NXN, PPOX, EZR, CD79A, TMC5, PHTF2, MN1, MOXD1,
GTF2I, TGFB3, RAD51AP1, AEBP1, OSBPL10, FOCAD, CHAC1, DEPP1, CCR2, PTPRK, HOPX, ARG2, ATP11B, ZNF750, NIT1, GTSE1, GCNT3, RBM47, ALOX5AP, EFS, ZBTB5, EFNA1, C4BPA, ASF1A, TNFRSF17,
RCBTB2, CTSK, GIMAP4, CFTR, CX3CL1, ATF4, CASP10, SHB, FRZB, NVL, CD55, PLCXD1, ARNT2, NREP, COL3A1, NFATC3, PNOC

Down-regulated or lower (248):
COL4A1, TOR1A, CAPN6, LHFPL6, EPCAM, MT1HL1, EIF5A, PHLDA1, PDLIM4, CD59, PIK3R1, ITM2A, RCAN1, KDSR, QDPR, PROM1, BRD2, ZBTB18, SACS, CXCL12, MFAP3L, SFRP1, ELK3, F3, ZMAT3,
CACNA2D3, TNFRSF10B, PMP2, SATB2, MMP1, PFKFB3, GOLGA8A, PDE4DIP, PSTPIP2, FNDC3B, RCN1, HOMER1, IER3, BBX, CYP1B1, ADAMTS1, S100A10, CD81, RETSAT, LAMB1, PHLDA2, ENTPD3, KCNJ16, CAMLG, BHLHE41,
ESR1, VCAN, VLDLR, CXCL3, LGMN, SERINC3, PTX3, TMT1A, SAMD4A, FOSB, SMURF2, PLOD2, ADIRF, EDN1, SFRP4, S100A6, ELOVL5, ZBTB38, NME5, YPEL5, HS3ST3A1, FAM107A, GPM6B, TFF3, TGFA,
MICA, AP1S2, MAFB, PLAT, SPDEF, LGR5, VAV3, PRKCQ, ABCA8, LIPG, G0S2, FJX1, PLAUR, GREB1, PITPNC1, GADD45B, UGCG, GPR137B, TNFAIP3, NT5E, WFDC2, FUCA1, TBC1D4, STK17A, AOX1,
ATP1A2, GLDC, ACYP2, ZNF264, ANXA1, DDX21, RGS4, ELOVL1, DDAH1, MATN2, TSPAN5, SRPX, CXCL8, CST3, TOMM20, CPVL, CSRP2, EMP3, DKK1, NMRK1, MT1X, SORBS1, ASAP2, DIO1, TNC,
ARL6IP5, GALNT3, ERLIN2, KRT19, SLC26A2, CEP170, MT1F, KANK1, PTP4A2, STC1, ARHGAP6, COBL, SCGB2A1, FERMT2, SCD5, AGT, SNAPC1, CYBA, CCN1, GOLGA7, MT1E, PDZK1, SSR3, TFPI, PHACTR1,
ERAP2, SLC46A3, RIPK2, FOXD1, SCG5, SRPX2, DST, PTPRD, GAD1, RARRES1, ASPA, DHRS2, AKAP12, GOLGA8H, GPX3, TCN1, DEPTOR, HTATIP2, EDN3, TIMM22, GRIA2, BMP7, GPR183, TIMP4, PDK4,
CCL18, MT1H, SERPINB2, PLP1, NACC2, STX12, PTDSS1, PRRG1, MPPED2, SAT1, PABPC4, FGF1, SUSD6, AK4, ST3GAL6, ABCB1, ADD3, EREG, MAFF, STARD13, MICB, LYN, GLIPR1, QKI, TRIM22,
SH3YL1, KRT23, NOSIP, SERPINA1, TFPI2, EYA2, TFF1, THBS1, LAMC2, GSDME, AKIRIN1, NR2F2, RGS10, FAM171A1, AHNAK, RBP4, SERPINE2, CDH3, LPXN, TSLIG3A, ASCL1, SERPINA3, PPM1H, CDH2, PAQR6,
CDCP1, CXCL5, CEPT1, AREG, ADRB2, FOS, SLC19A2, NPC2, CTNNB1, CCNG1, SELL, PEG3, KLF2, VCL, FYB1, PRR7, NPY1R, TACSTD2, CORO2B, PHYH, NDRG2, SALL1, ALDH1A3
